Gene set: LJP007 HEPG2 24H-BIX-02189-10
Species: Homo sapiens
Database: Enrichr library LINCS L1000 Chem Pert
Set type: genes differentially expressed after treatment with a drug or compound
Resource: https://clue.io/

Up-regulated or higher (34):
ARHGAP29, C1orf115, CD52, COL9A3, DAPK1, DDIT4, EFS, EIF4EBP1, FOLH1, GNG11, IDH2, LDHB, LIMCH1, LY75, MAF, MECOM, MTHFD2, N4BP2L2, NIBAN1, NR1H2, OAS1, PCK2, PDGFA, PHGDH, PLPP2,
RPL38, SCD, SEMA6A, SERPINB9, SHMT2, SLC39A8, TCEAL4, TM4SF1, XK

Down-regulated or lower (25):
- AKR1C1 (aldo-keto reductase family 1 member C1)
- AKR1C2 (aldo-keto reductase family 1 member C2)
- BEX1 (brain expressed X-linked 1)
- C1QTNF3 (C1q and TNF related 3)
- CD74 (CD74 molecule)
- CXCL8 (C-X-C motif chemokine ligand 8)
- EDNRB (endothelin receptor type B)
- EXOSC4 (exosome component 4)
- FEZ1 (fasciculation and elongation protein zeta 1)
- FGF13 (fibroblast growth factor 13)
- FHL1 (four and a half LIM domains 1)
- GRWD1 (glutamate rich WD repeat containing 1)
- HP (haptoglobin)
- ID4 (inhibitor of DNA binding 4)
- IFRD2 (interferon related developmental regulator 2)
- MELK (maternal embryonic leucine zipper kinase)
- RADX (RPA1 related single stranded DNA binding protein, X-linked)
- SDF2L1 (stromal cell derived factor 2 like 1)
- SERPINB2 (serpin family B member 2)
- SERPINF1 (serpin family F member 1)
- STK17A (serine/threonine kinase 17a)
- TPBG (trophoblast glycoprotein)
- TSPAN7 (tetraspanin 7)
- TUBB2A (tubulin beta 2A class IIa)
- VCAN (versican)
